Organism: Homo sapiens
Source: Enrichr library HDSigDB Human 2021
Set type: gene signatures collected for Huntington's disease research
Resource: https://www.hdinhd.org/

Genes (848):
ABCA5, ABCB1, ABHD14B, ABI2, ACADL, ACBD6, ACOT1, ACOT11, ACOT2, ACOT9, ACSS2, ACTR1B, ACTR3B, ADAM9, ADAMTS1, ADARB1, ADCY4, ADGRG5, ADM, ADORA1, ADSS1, AEBP1, AEBP2, AGA, AGPAT4,
AHCY, AHCYL1, AIG1, AKAP1, AKR7A2, AKR7A3, AKR7L, AKT3, ALAS1, ALCAM, ALDH1L2, ALDH5A1, ALDOA, ALKBH2, AMPD2, ANGPTL4, ANKH, ANP32B, ANXA2, ANXA2P2, ANXA4, ANXA5, ANXA7, ANXA9, AOPEP,
APBB2, APLP2, APOBEC1, APOC1, APOC2, APOC4, APOE, AREG, ARIH2, ARL2BP, ARL5C, ARL6, ARNT2, ARRDC4, ASB10, ASB11, ASL, ATF5, ATF7, ATG7, ATP10A, ATP1A1, ATP1A3, ATP1B3, ATP6V0D2,
ATP6V0E2, ATP6V1A, ATP6V1C1, AVPI1, AXL, B2M, B9D1, B9D2, BAIAP2L2, BAX, BBS2, BCAR3, BCCIP, BCL10, BCL2, BCL2A1, BCL2L2, BCL3, BCL6, BIK, BNIP3, BOLA2, BOLA2B, BORCS7, BSG,
BST2, BTD, BTG2, BTLA, C5AR1, CACNA1A, CACNB4, CAPG, CARD11, CAST, CCDC86, CCHCR1, CCK, CCL15, CCL23, CD14, CD274, CD28, CD300LD, CD300LF, CD34, CD52, CD63, CD68, CD69,
CD70, CD74, CD84, CD9, CD99L2, CDKN1A, CDKN2A, CDKN2B, CDKN2C, CDO1, CEP43, CFAP161, CFB, CH25H, CHAF1B, CHPT1, CHST10, CHST11, CHST2, CHST3, CISH, CITED2, CITED4, CLDN11, CLEC10A,
CLEC1A, CLEC2D, CLEC7A, CLIC4, CLINT1, CLN6, CMC4, COL9A2, COLEC12, COPZ2, COQ10B, COQ7, CORO1C, CORO2A, COX5B, COX6A2, COX6B1, CPEB1, CPEB2, CREB3L2, CRELD1, CREM, CRTAP, CSF1, CSPG4,
CST7, CSTB, CTNNA3, CTSB, CTSE, CTSL, CTSV, CTSZ, CXCL1, CXCL10, CXCL14, CXCL2, CXCL3, CXCR4, CYB5R1, CYBB, CYCS, CYP4V2, CYP51A1, DAAM1, DACT1, DAP, DDHD1, DDIT4, DGKE,
DGKZ, DHCR24, DHCR7, DHRS4, DHRS4L1, DHRS4L2, DHX32, DHX40, DHX58, DIPK2A, DKK2, DNAJC12, DNASE1L1, DOCK6, DOK4, DOT1L, DPP7, DPYS, DTNBP1, DUSP15, DUSP28, DUSP3, DYNC1LI1, DYNLT3, E2F6,
EAF2, EBPL, ECHS1, EEF2, EFEMP2, EFNA5, EGLN3, EGR2, EID1, EIF2S2, EIF4B, ELL2, ELOVL5, ELOVL7, ENO1, ENPP1, ENSA, ENTPD4, ENTPD5, EPB41L3, EPHX1, ERO1A, ETNK2, ETS2, ETV4,
EXTL2, F2R, F3, FABP3, FABP5, FABP5P3, FAHD2A, FAHD2B, FARS2, FBLIM1, FBXO21, FBXW4, FDPS, FEM1B, FEN1, FGF1, FGF13, FGL2, FGR, FKBP1B, FKBP2, FLT1, FLYWCH2, FNDC4, FOLR1,
FUCA1, FUNDC2, FXYD5, FXYD6, FXYD6P3, FYN, FZD7, GAA, GABARAPL1, GABARAPL3, GAL3ST2, GALC, GALK1, GALNT9, GAPDH, GARRE1, GAS7, GCA, GCAT, GCH1, GCNT2, GFAP, GGH, GHR, GLB1,
GLCCI1, GLMN, GLMP, GLTP, GM2A, GNA14, GNAS, GNG12, GNPTAB, GNPTG, GOLPH3, GPD2, GPHA2, GPNMB, GPR162, GPR4, GPR65, GPR84, GRHL1, GSN, GSTM3, GSTO1, GTF3C4, GUSB, GYG1,
GYS1, H1-2, H1-3, HAAO, HABP4, HACD2, HAT1, HCST, HDAC9, HECTD2, HEMK2, HEXA, HIF1A, HIGD1A, HINT3, HIP1, HIPK2, HLA-DOB, HMGN3, HOMER1, HPSE, HSCB, HSD17B7, HSPA2, HTATIP2,
IAH1, ID3, IER2, IER3, IFI44, IFIH1, IFIT2, IFIT3, IFITM1, IFITM2, IFITM3, IFNAR2, IFT122, IFT22, IFT57, IGBP1, IGBP1C, IGF1, IGF1R, IGFBP5, IGFBP6, IL12B, IL18BP, IL1A, IL1B,
IL1R1, IL1RN, IL23A, IL27RA, IL2RG, IL33R, IL3RA, IL4I1, IMPDH1, INPP5A, IQGAP3, IRAG2, IRAK3, ISG20, ITGA5, ITGAX, JAG2, KCNH2, KCNJ2, KCNMA1, KDELR2, KDF1, KIF1A, KLHL6, KLRB1,
KYNU, LAMC1, LAPTM4B, LDHA, LDLR, LGALS3, LGALS3BP, LGI2, LITAF, LMNA, LMNB1, LOX, LRFN4, LRPAP1, LRRC20, LRRC8D, LRRFIP1, LSM4, LY9, LYZL4, MACROD1, MAFF, MAGED1, MALT1, MAMDC2,
MANSC1, MAPKAPK2, MAPKAPK3, MARCKSL1, MBD2, MBP, MCC, MCOLN1, MCOLN2, MDFIC, MEF2D, MELTF, MEOX1, METRN, MFGE8, MGMT, MGST3, MICOS10-NBL1, MIF, MIF4GD, MINAR1, MITF, MMAB, MMD, MNDA,
MOCOS, MOCS1, MPG, MPP1, MPP4, MPST, MR1, MRGPRE, MRPL30, MRTO4, MSMO1, MT1X, MT2A, MTA3, MTCP1, MTERF1, MTHFS, MTMR11, MX1, MX2, MXI1, MXRA7, MYDGF, MYO1D, MYO5A,
NAB1, NAB2, NAGK, NAGLU, NAP1L1, NAV1, NBL1, NDUFA1, NDUFB2, NEIL2, NEK5, NENF, NEXN, NFKB2, NHSL3, NIPSNAP1, NLRP3, NMB, NOCT, NOD2, NPC2, NPHP3, NPM1, NR4A3, NRBF2,
NRP1, NRP2, NSMCE2, NT5C, NUCB2, NUP54, OAS1, OASL, OASL2P, OLA1, OR5V1, OS9, OSBPL3, OSBPL8, P2RX4, P3H3, PADI3, PAF1, PANX1, PCBD1, PCDHB15, PCP4, PDCD1, PDE4B, PDE8A,
PDE8B, PDGFC, PDK1, PDK3, PDZK1IP1, PELI2, PERP, PFKL, PGAM1, PGAM4, PGGHG, PGK1, PGM1, PHB2, PHLDA1, PHLDA3, PHLDB1, PHYH, PICK1, PIGA, PIK3IP1, PIM3, PKD1L2, PKP2, PLA2G12A,
PLA2G6, PLAUR, PLD3, PLEK, PLEKHA1, PLEKHB2, PLEKHH2, PLPP1, PLPP2, PLXNA2, PLXNC1, PLXND1, PMAIP1, PMM1, PMVK, PNRC1, POFUT2, POGK, POLE3, POLR2D, PPARD, PPFIBP1, PPM1J, PPME1, PPP1R3C,
PPP3CC, PPT1, PRDM1, PRDX4, PRDX6, PRICKLE1, PRKAG2, PRKCH, PRKG1, PRNP, PROCR, PRR14, PRR15, PRRG4, PSAT1, PSEN2, PSMB6, PSMB8, PTBP1, PTGER4, PTGS2, PTPN2, PTPRU, PTRH1, PVR,
PXDN, PYHIN1, QPCT, QPCTL, R3HDM2, RAB11FIP4, RAB20, RAB3D, RAB7B, RAB9A, RABGGTB, RADX, RAI14, RAMP1, RAMP3, RAP2A, RAP2B, RASSF1, RASSF3, RBPJ, RELB, RELL1, RENBP, REPS2, RFTN1,
RFTN2, RGS16, RHBDF2, RHOC, RHOF, RIPK4, RND1, RNF113A, RNF128, RNF150, RNF4, RNF43, ROM1, ROPN1L, RORA, RP9, RRAD, RSAD2, RSPO1, RTL5, RTP4, RTRAF, RUSC2, RUSF1, S100A1,
SAMD4B, SARDH, SAV1, SCARB1, SCD, SCLY, SDC3, SDC4, SDF4, SDK1, SEC14L2, SEC63, SEH1L, SEMA3F, SERHL, SERHL2, SERPINB6, SERPINE1, SERPINE2, SERTAD1, SEZ6L2, SF3B1, SFXN3, SGCB, SH2B1,
SH3BGRL, SH3BP2, SH3PXD2B, SIGLEC14, SIGLEC5, SIL1, SLC11A1, SLC14A2, SLC15A3, SLC16A3, SLC19A2, SLC1A5, SLC23A2, SLC25A13, SLC25A25, SLC25A3, SLC25A4, SLC25A44, SLC2A1, SLC2A14, SLC2A3, SLC2A6, SLC31A1, SLC35E4, SLC39A14,
SLC39A4, SLC41A2, SLC44A1, SLC4A11, SLC4A3, SLC66A3, SLC7A1, SLFN5, SMIM26, SMPDL3A, SMYD2, SNAPC1, SNTB2, SOAT1, SOCS6, SOD2, SORD, SOX7, SP100, SP140, SP140L, SPATA2, SPP1, SPRED2, SQLE,
SRA1, SREBF1, SRGN, SRXN1, SSPN, SSR4, SSX2IP, ST14, ST6GAL1, ST8SIA4, ST8SIA6, STAC2, STARD4, STAT2, STK35, STX3, STX6, SURF1, SUSD6, SYNGR1, SYNJ2, SYT11, TACC2, TAMALIN, TBC1D1,
TBC1D4, TBCA, TCAP, TCEAL9, TCIM, TCP1, TCTN3, TEX2, TFPI, TGFB2, TGIF1, THNSL2, TIGAR, TIPARP, TIPE1, TLE2, TLNRD1, TLR2, TMBIM1, TMBIM4, TMED3, TMEM106A, TMEM120B, TMEM123, TMEM154,
TMEM160, TMEM178A, TMEM184B, TMEM39A, TMEM42, TMEM51, TMEM9, TMEM97, TNFAIP2, TNFAIP8, TNFSF8, TNFSF9, TNIP1, TOB2, TP53INP2, TPBG, TPD52, TPI1, TPM4, TRAPPC6A, TREM2, TREML2, TRERF1, TREX1, TRIB3,
TRIM25, TRPC4, TRPM1, TRPM6, TRPS1, TRPT1, TSC22D1, TSPAN17, TSPAN5, TSPO, TSSC4, TTYH2, TUSC1, TXN, TXNDC16, TXNRD1, TYROBP, UACA, UAP1, UBAP2, UBE2L6, UPK1A, UQCRFS1, UQCRFS1P1, USP12,
USP18, USP30, USP41P, VAT1, VCL, VEGFA, VKORC1, VPS13C, WASHC5, WIF1, XRCC3, YIPF7, YRDC, ZBP1, ZDHHC21, ZDHHC6, ZFAND2A, ZFAS1, ZFYVE21, ZNF395, ZNF496, ZNF503, ZNF704

Set: Genes Up-Regulated In Microglia Of AD Model Mice PMID26001565
Study: PMID:26001565
